Set: CPC015 A375 6H-naproxol-10.0
Species: Homo sapiens
Database: Enrichr library LINCS L1000 Chem Pert
Set type: genes differentially expressed after treatment with a drug or compound
Resource: https://clue.io/

Up-regulated or higher (54):
ERG, CYP3A43, BAHD1, SGF29, GCAT, ATXN7L1, ELSPBP1, DNTTIP2, DHRS12, RETREG2, CHRNG, DNAH3, CPS1, GNRHR, GOLGA2, XPO7, ADRB3, NPRL2, DCTN5, CALM1, HNRNPH2, CYP1A1, ABCC8, EIF1AX, BID,
OPLAH, NXT1, SNHG20, GPAA1, IL1R1, ABHD5, ASAP3, GM2A, AKR1C1, ABCC6, CCR3, BRD7, CD69, CPNE6, EIF4B, CSN1S1, FOXF1, BTN3A3, PLEKHH3, MAMLD1, DHRS2, PGM1, ADGRB1, BABAM2, AKR7A3,
AAK1, ZNF287, MELK, ARID1A

Down-regulated or lower (56):
ADCY2, ADRA1A, AFF1, AHNAK, APMAP, ATP1B1, ATP2A3, ATP8B2, ATXN1, ATXN10, BMAL1, BNC2, BTF3P11, CBFA2T2, CEP135, CLEC11A, COLGALT2, COPS7B, COPS8, CTSS, CTSZ, CYP2E1, DUT, EHD2, GMNN,
HLA-DRA, HMOX1, HNRNPR, HSPA13, HUNK, HUS1, IFT122, IL16, ITGB3, ITM2B, KCND3, KLK13, LHX1, LONP2, MACF1, NCAPD2, NRIP3, OAT, PPAN, PPFIBP2, PPIA, PPWD1, PRDM16, PTPRJ, SMYD3,
TBC1D1, TBPL1, TCF12, YIPF1, YRDC, ZNF451
